Gene set: TNFRSF9
Species: Homo sapiens
Database: Harmonizome dataset LINCS L1000 CMAP CRISPR Knockout Consensus Signatures
Description: tumor necrosis factor receptor superfamily, member 9. The protein encoded by this gene is a member of the TNF-receptor superfamily. This receptor contributes to the clonal expansion, survival, and development of T cells. It can also induce proliferation in peripheral monocytes, enhance T cell apoptosis induced by TCR/CD3 triggered activation, and regulate CD28 co-stimulation to promote Th1 cell responses. The expression of this receptor is induced by lymphocyte activation. TRAF adaptor proteins have been shown to bind to this receptor and transduce the signals leading to activation of NF-kappaB. [provided by RefSeq, Jul 2008] (NCBI Entrez Gene Database, 3604)
Link: https://ncbi.nlm.nih.gov/gene/3604
Set type: gene perturbation
Association: gene-gene associations by differential expression of gene A following perturbation of gene B
Measurement: gene expression by L1000 assay

Increased expression (250):
GNAS, ASPN, HOXC6, TM9SF3, MGP, PEG10, IFI27, DEGS1, ARHGAP29, AEBP1, PTGIS, AKAP12, AMDHD2, IGF2BP3, C7, BCHE, TSPAN13, MEIS2, LAMP5, AMIGO2, SOBP, GPX3, DYNLL1, LAMB1, IFIT1,
PEG3, PDGFC, APOD, MXRA5, ESR1, PLAAT3, MX1, SPON2, BBX, FRZB, WASL, SFRP1, RAMP1, SRPX, LGALS3BP, CSRP2, XIC, GOLGA8A, COL14A1, ADH1B, RPS27L, GAS1, CHRDL1, THBS4, IGFBP2,
BST2, MPDZ, GEM, MFAP5, ALDH1A3, EMP1, LEF1, DCN, SFRP4, THBS2, ARHGEF3, ISLR, SLIT2, LAMA5, TGFBR3, HSPA1A, NVL, SERPINA5, ADGRF5, ADGRG2, F2R, STK10, EHD3, BHMT2, IGF1R,
IFI6, GPNMB, ABAT, BRD2, KRT14, GULP1, HTR2B, MAOB, GPX7, MIR22HG, LIMS1, MPPED2, FILIP1L, SCG5, ASS1, ISG15, EFNB2, LHFPL6, SCUBE2, EFNA1, MX2, CHIC2, DPT, AKAP8L, TM4SF4,
NEAT1, IL1B, EDNRA, IGF1, MOXD1, DAAM1, DDX3X, CLGN, CCN2, AMOTL2, IRS1, MLLT11, SFXN3, MAMLD1, SOX4, IFIT5, TMPRSS4, CCL2, EFR3A, OGN, TFPI2, PDLIM2, PTGER4, TBC1D8, IFI44L,
LUM, FRMD4B, TNFRSF21, S100A11, E2F3, MAFB, WASF1, SEPHS2, DOCK4, HOXC4, NFIB, ZKSCAN1, RNF6, REEP1, MOB4, KIAA0040, ACSL1, KMT5B, KLK10, ZMAT3, COX7A1, C14orf132, NXN, NR0B1, CYTL1,
ADGRL2, PROM1, TNFRSF10B, ECM2, ITIH5, HTRA1, ELK3, HPGD, PLEKHM1, MYO5C, H2BC12, CILP, IL13RA2, HOXB6, CLEC2B, MMP11, LAMB3, NR2F2, ARG2, SERPINF1, CAV1, RAD23B, COL16A1, PTN, DHRS2,
TMSB15A, TFAP2C, CALD1, LY6E, TBC1D9, SLC38A1, SERPINB8, CCNA2, RGS5, PDE10A, TAX1BP3, PDLIM3, CTSA, ADIRF, PNMA8A, ACSL3, JAM3, CHN2, CRYAB, ARHGEF7, FABP4, HOXC10, HOMER1, NT5C2, CCNG2,
SORBS1, THBS1, COL6A2, WDR26, SERINC5, GPR161, PARP12, FEZ1, EGFL6, ITM2B, BGN, TIMP3, ADIPOQ, MATN2, GUCY1A1, G0S2, LAMA2, FDX1, INTS6, NELL1, ATP6V1G1, CNIH4, IL1A, ORMDL2, NAT1,
LRRC32, KIF5B, MFAP4, INAVA, SIX1, RBMS1, EIF1AX, SLC2A6, PKD1P1, LCP1, FLNA, FBLN5, OSBPL8, MAGED1, ZC3HAV1, TACSTD2, FBXL12, AOPEP, MGAT2, XAF1, ANXA10, LOC105375355, NOX4, MYOF, ETNK1

Decreased expression (249):
ANO10, MAP7, LTF, MMP12, CA2, CPA3, ID1, SIRT3, CEACAM5, OLFM4, S100A9, SLC5A6, SOX9, S100A7, HBB, PADI2, ELANE, TIMM22, DNMT3A, CEACAM6, MS4A3, EPHB2, CLCA1, PAK1, EIF1AY,
MNDA, RARRES1, KDM5D, GCA, PI3, NTS, IFITM1, SELENOP, SLC15A2, NOX1, SLC22A4, FGFR3, SRGN, GLUL, CSTA, MPO, MARCKSL1, NEBL, TFF3, AZU1, PDZK1IP1, SMAGP, CHI3L1, S100A8, PRTN3,
RALB, SELENBP1, CPE, CALR, LEFTY1, ABHD5, KYNU, MAP3K5, ENO1, ADAM28, HBD, RNASE2, FCGBP, PIGR, CLC, RANBP1, IDO1, PUF60, SERPINB4, PEA15, TMEM158, AGTR1, DUOX2, ATP8A1, NDRG2,
SERPINB3, PITX3, HMGCS2, L1TD1, SLC26A3, DEFA6, CNTNAP2, MAP2K6, HP, GALNT10, CYP26A1, PLPP3, DLK1, SPINK4, TCN1, CLU, TUBB2A, CEACAM7, DHCR7, IMPA2, SATB2, GPR37, BCL11A, ALPL, GALNT6,
EREG, GJA1, SERPINA1, BPI, RAB27A, LAPTM4B, MBOAT2, STEAP3, FZD5, SELL, ADM, S100A12, LY75, DNAJA3, CEACAM8, CRISP3, SPINK5, CLIC3, KIF1B, CEMIP, NTRK2, BTF3P11, PGD, MGAM, PADI4,
SULT1B1, RNASE6, KRT20, UGT2B17, GDF3, FABP7, IFNGR1, P3H2, NCF2, AUTS2, STC1, CHEK2, MARCKS, F3, TUBB4B, SLC2A3, FTO, GPA33, OLFM1, CTSG, SERPINI1, SEL1L3, TARP, TUBB3, FAR2,
LRRC31, LIN28A, USH1C, PON2, BBOX1, IRX5, JCHAIN, ACE2, CLCA4, DDX3Y, FAM171A1, GPI, TPK1, TRIP6, CST7, MUC2, KRT6A, PTPN22, SSBP3, DHCR24, IFITM2, NQO2, FOCAD, SIDT1, PRODH,
MSH2, CLEC4A, TTC27, TNNT1, NQO1, PSTPIP2, DCTD, FCER1A, ALDH3B2, BCL2L14, ACSM3, PRKACA, GALNT12, ATP5PD, CYBB, GATM, RNF43, SLC5A1, DNASE1L3, MYB, SYNGR3, LGALS13, TFF1, DEFA5, PLCB4,
MCM5, STOM, AK5, SLCO4C1, KBTBD11, RUBCNL, TGFBI, XRCC6, CD177, DEFA4, DNMT3B, CLEC5A, PEX7, ESRP1, TSPO, LOX, CYP2J2, CHKB, ITGB6, VIM, GABRE, CAPG, MS4A1, CBX1, LMO3,
PSMC3, CLTB, HMBS, ATP10B, CRELD2, CDHR1, TM9SF4, REG3A, CREB3L1, PAIP2B, BIN2, PHB1, NUP85, MDN1, IKBKE, SLC16A1, DIRAS3, CAMP, PARK7, CD40, ALCAM, GINS2, BLVRB, RPS4Y1
